# OXGR1 knockdown 96h A549

Organism: Homo sapiens
Source: Enrichr library L1000 Kinase and GPCR Perturbations
Set type: genes differentially expressed after knockdown, knockout, mutation or overexpression of the named gene
Resource: https://clue.io/

Up-regulated or higher (300):
EXT1, HMBOX1, STK3, TYMP, FICD, DIPK2B, BBS9, FSCN2, EIF2AK1, ACKR4, LY6G5C, GADD45A, PTH2R, BLZF1, ANP32CP, KATNIP, IKBKB, DIAPH3, RPE65, DGCR8, LAP3, C5AR2, TUB, DBT, MMP8,
PMS2P4, VN1R1, FRMPD4, ZNF355P, NFATC1, SLC68A1, KLKB1, PALB2, CLOCK, ACTL7B, THAP9, GRIK1, TNP2, SERGEF, RASGRF1, SPOCK3, ALX3, TAF7L, LOC100130741, CCPG1, KAT8, PVT1, OLA1, JCAD, LOC100288594,
RFX1, ZNF7, AVPR1B, KCNA10, MATR3, MGAT3, RHCE, EPB41L4A-DT, BPNT1, TCP10L, BTF3P11, ST8SIA3, LOC100170939, VPS9D1, GDF15, OCLM, JPH3, KIAA0319, VANGL1, GNRHR, ZBED4, DHCR7, ZNF136, ALK, APOL3,
NR2E3, ITGB1, MAFF, EMSY, RGR, CTAG2, H4C13, TRPC5, ZNF215, ANKRD34C, GFM1, GSN-AS1, OSBPL1A, SPTB, SLC27A6, INTS7, OR7E47P, LRIT1, TF, GPR85, SIRT5, UBR2, CLSTN2, PRKAR1B, GPR50,
PPARA, ADARB1, LILRP2, EXOSC1, ZNF204P, TRIM29, SLC29A1, COPG2IT1, ZNF16, UPB1, MMUT, CPLANE1, KIAA0930, NCKAP1, H3C1, LINC01558, PKD1L1-AS1, PRAMEF12, CEND1, ZBTB39, PRLR, GRAP2, DCLK2, MGC4859, MAGIX,
FAM20B, NFE2L2, ADAMTS12, PPP4R2, CCDC87, H3C6, PHF10, IL25, LOC441204, MAGEB1, HSPB1, ALDH4A1, FBXW10B, GNA15, CNOT4, TBC1D30, FGF23, PRDM9, LINC00574, PHAF1, ABCC10, CRELD1, TSHZ2, LPAR2, NEUROG1,
SLC66A2, IFT70A, KIAA0408, MGAT4C, CASP10, SLC48A1, ITIH4, BCKDK, CCDC121, RAD1, HECW1, CATR1, CPLANE2, PLA2R1, FLT4, EIF3L, MT3, KCTD17, SNAPC4, GRIN2C, CUL7, SRF, GHRHR, FANCE, BTF3,
NPBWR2, OR7A17, DYSF, MGMT, POU1F1, CHRNA10, KCNH6, KLF11, SSH3, PIN1P1, ATF3, GATC, PI4K2A, PNPLA4, ACSL6, APOBR, ADAM3A, PRKG1, ZBTB22, ST6GALNAC2, MAP4K3, CRACDL, CABP2, WBP2, PART1,
IMPG2, ZNF214, ZNF280B, ATG10, MYH4, NLRP3, THPO, TBXT, ZFP69B, DENND6B, RASIP1, MYF5, BRSK2, IQSEC2, RFPL1, NKX3-1, GLI2, CRTAC1, MAPK8IP2, MINDY2, RAB6A, UBE2L3, IREB2, NDRG4, FGF20,
ITFG2, OR52A1, FXR1, IRF6, FLT1, EEA1, AP3B2, PAMR1, MUSK, MS4A6A, TNFSF18, OCM2, FBXL12, ZPR1P1, CNTN2, DIO1, TYMS, PTPRB, BTC, GALNT8, CAV3, DAPK2, FZD1, AMZ2, CDX4,
PLCB1, RHD, TRAPPC13, PRX, PEX6, HCN4, PDC, TRMT9B, CRHR1, HSPA9, SNCB, NQO2, TIGD6, ATG12, C8G, TAF1B, FCAR, GPATCH2, RNF17, ASGR1, ATP11B, LINC00588, ZMAT4, ASB8, WRNIP1,
SLC5A7, KDR, NECAB3, PSMA5, SIDT1, TAF9, DKFZP434C153, ZIC4, CCT8L2, DNAJA2, USH2A, GRM2, RAB9BP1, MARCHF2, PLCH1, PCCA, SLC2A11, ARHGEF15, CAPN2, TEX13B, FOXK2, ZXDB, CSNK2A2, MID1, NR5A1

Down-regulated or lower (300):
ABCB1, ABCB8, ACAD8, ACADVL, ADAMTS3, ADGRE5, ADM, ADPRH, ADRA1B, ALG12, ALKBH1, ALKBH4, AMIGO2, ANXA1, ANXA2, ANXA4, AOAH, AP4S1, APEX1, ARHGEF5, ASB1, ASCL2, ASPH, ASPSCR1, ATP5F1E,
ATP5MG, ATRAID, B4GALT2, B4GALT4, BARD1, BAZ2B, BORCS6, BRF1, BRF2, C11orf68, C1orf50, C2orf42, CACNG1, CAMK1, CAV1, CBLB, CCDC9, CCN2, CCT5, CD1C, CD44, CD63, CD9, CDC25B, CEBPB,
CENPA, CEP85, CHAD, CHAT, CHRNA4, CLASP2, CLDN3, CMAS, CNGB3, CNKSR1, COG4, COL4A4, COQ3, COTL1, CPNE7, CR1, CTSL, CUTC, DDX47, DECR2, DGUOK, DKC1, DOK4, DPYSL2, DPYSL4,
EEF1AKMT2, EIF4G2, EIF5, EMC8, ENOPH1, ENTPD2, ERCC6L, FAM186A, FANCC, FBXO38, FGF17, FKBP4, FKTN, FOXM1, FPGS, FSHR, GBF1, GDF2, GEM, GJA1, GLRX3, GMEB1, GNA12, GNAS, GOLM1,
GPC5, GPD2, GPKOW, GRK6, GRTP1, GTPBP4, HGF, HGFAC, HIC1, HIGD1A, HOXB7, HRH1, HSP90AA1, IDH1, IDI2-AS1, IFNAR2, INSL6, INVS, IPCEF1, IRF4, ITPKC, KCNAB3, KCNC2, KDM1A, KDM4A,
KDM4D, KDM5A, KDM5D, KIFC3, KIR3DX1, KLHDC4, KPNA2, KRR1, KRT81, LDLR, LGALS1, LIMK1, LINC01711, LOC100129250, LOC145678, LOC730227, LOC79999, LOXL2, LPAR1, LPAR4, LRP5L, LRRC20, LRRC31, LSM1, MACROH2A2,
MANBA, MAPKAP1, MCF2, MED1, MNX1, MRPL28, MRPS34, MTMR8, MTRR, MVB12B, MXD4, MYD88, MYOG, MYOZ3, N4BP2L1, N4BP2L2-IT2, NAGLU, NCOR2, NDUFB6, NIN, NISCH, NIT2, NOC4L, NSA2, NT5DC2,
NT5E, NUBP2, OPA1, OR10C1, ORC6, OTUD3, PAICS, PAK4, PALS2, PAPSS2, PARD3, PARP4, PCLAF, PDIA6, PGPEP1, PLA2G10, PLEKHA1, PLEKHA5, PNLIP, POLR2E, POU3F1, PPIB, PPP6R3, PRELID3A, PRSS2,
PRSS23, PRSS3, PSMD11, PTPA, PTPN12, PXDN, R3HDM4, RAB1B, RAB29, RAD51AP1, RAD9A, RBBP9, RBM19, RBMX2, RCE1, RECQL5, RGCC, RLIG1, RND3, ROS1, RPL41, S100A3, SATB1, SCGB1D2, SCGB2A1,
SCTR, SDAD1, SDC1, SEC61A2, SEMA3A, SEPTIN9, SETD1A, SGSH, SLAMF7, SLC35B1, SLC37A4, SLC38A1, SLC3A1, SMAD6, SMC1A, SMPD2, SMPDL3B, SMURF2, SNX17, SQSTM1, SREK1, SSB, STAG2, STK25, STRA6,
STXBP2, SYDE1, TADA2A, TAF4, TARBP2, TBL2, TCF15, TEFM, THOP1, TIAM1, TIMP1, TLR4, TLR6, TM9SF3, TMEM160, TMOD3, TMPO, TNFRSF10B, TNFRSF1A, TNPO3, TRAF3, TRBC2, TRIM3, TRIM62, TRMT61B,
TSC22D2, TSPAN12, TYRO3, U2AF2, UBE2H, UBL4A, UCHL3, URM1, USH1C, UTP20, VPS26C, XPO4, XPO6, XYLT2, YJU2, ZEB2, ZFTA, ZNF107, ZNF205-AS1, ZNF236, ZNF280A, ZNF358, ZNF385D, ZSCAN12, ZWINT
